# Retinoic acid 444795 human GSE54464 sample 3141

Organism: Homo sapiens
Source: Enrichr library Drug Perturbations from GEO
Set type: genes differentially expressed after treatment with a drug or compound
Resource: http://www.ncbi.nlm.nih.gov/geo/

Up-regulated or higher (324):
ABCC3 ACAA2 ACOX2 ACSBG1 ADAM19 ADGRF5 ADRA1B AIFM2 ALDH1A3 ALOX5AP ANXA2P3 ANXA3 AOX1 AP2B1 ARG2 ARHGAP10 ARHGAP20 ASNS ATF7IP2 AVPI1 B3GLCT B4GALT1 BATF3 C10orf67 C11orf24
C1QL4 C5orf46 C6orf15 CABLES1 CAMK2N1 CASP9 CAVIN3 CCL20 CCN2 CCNDBP1 CD70 CDA CDH5 CDK6 CEACAM1 CEMIP CEP97 CGNL1 CH25H CHPF CITED2 CLDN12 CLDN23 CLIP4 COL16A1
CPA2 CPA4 CRCT1 CSRP1 CTSZ CXCL8 CYB5R2 CYP1A1 CYP26A1 CYP26B1 CYRIA CYSRT1 DCBLD2 DCLRE1A DEFA1 DEFA1B DEFA3 DEFB103A DMRT1 DOCK5 DPF1 DRAM1 DSG1 DUSP1 DUSP16
DUSP5 EAF1 EDN1 EFHD2 EHD4 ELANE ELOVL1 ELOVL6 ENDOD1 ENTPD7 EPHA2 EPHA4 ERO1A ETV4 EVA1A EXOC5 F3 FAM107B FAM110C FAM216A FAR2 FBXL16 FCMR FERMT2 FEZ1
FLNC FOLR3 FOSB FOSL1 FST FSTL1 GADD45A GADD45B GALC GAST GCNT3 GCNT4 GJB4 GKN1 GLIPR1 GPAT3 GPRC5A GPX3 GRAMD2B GUCY1A2 HAS3 HBA1 HBA2 HBB HBBP1
HEATR1 HMOX1 IER3 IFIT2 IFIT3 IFIT5 IGFL1 IL1A IL1B IL36G IL36R IL38 IL7R INPP4B KBTBD2 KBTBD8 KIZ KLK5 KPRP KRT23 KRT27 KRT33B KRT34 KRT36 KRT6B
KRT6C KRT75 KRT80 KRTAP20-2 KRTAP21-2 KRTAP3-2 KRTDAP L3HYPDH LAMC2 LCE1C LCE3C LCE3D LCE3E LCE6A LCP1 LIMA1 LIMCH1 LIPG LOC646626 LORICRIN LRATD2 LYPD3 LYZ MAP6D1 MARS1
MFAP5 MFGE8 MFSD12 MFSD6L MGLL MIOS MIR574 MOGS MRPL28 MT4 MTHFD2 MUCL1 MYL7 MYL9 MYLK MYO5A MYPN NAPG NCEH1 NCOA7 NEXN NFKB2 NOC3L NOL11 NRIP2
NT5C3A NT5E OAS1 OAT OAZ3 OSBP2 OXCT2 P3H2 PALS2 PHACTR2 PHLDA2 PI3 PLA2G4C PLIN2 PM20D2 PPP1R12C PPP2R5B PRIM2 PRR7 PSG1 PSG3 PSG4 PSG5 PSG7 PSG9
PTAR1 PTGES PTGS2 RAB30 RAPGEF3 RELB RFLNB RFTN1 RGCC RIGI RINT1 RIOK2 RIPOR2 RLF RNA28S5 RNASE7 RND3 RNY1 RP9 RP9P RPTN RUBCNL SACK1A SAMD4A SAMD9L
SBSN SCARB1 SCEL SDC4 SELENOI SEMA3A SLC12A4 SLC20A2 SLC38A5 SLC38A7 SLURP1 SNAPC1 SNX31 SP5 SPINK13 SPINK6 SPINK7 SPNS2 SPOCD1 SPOCK1 SPRED2 SPRR1A SPRR1B SPRR2C SPRR2D
SPRR2E SPRR2G STAMBPL1 STAT5A SULF1 SULT1E1 SVEP1 SYDE1 TAGLN TAOK1 TBC1D2 TFCP2L1 TFPT TGFB3 TGM3 THBS1 TICAM2 TINAGL1 TINF2 TIPARP TMEM263 TMEM40 TMEM53 TMEM79 TNC
TNFAIP3 TNFRSF12A TRAF4 TRAFD1 TRIM16 TRIM31 TRIM32 TRMT61A TRNP1 TTLL1 TXNRD1 WNT7A XPO6 ZFP91 ZMYND15 ZNF317 ZNF574 ZNF581 ZNF691 ZNF740 ZNF77 ZNF845 ZSCAN12P1 ZYX

Down-regulated or lower (276):
ABCA1, ACACB, ACE2, ADGRL2, ADGRV1, AKR1B10, AKR1B15, ALDH1A1, ALPP, AMOT, ANAPC16, ANXA2R, ARAP3, ARHGEF19, ARID5B, ARPC3, ASAP3, ATP10B, AUTS2, B3GNT2, B4GALNT1, BCL11A, BCL11B, BCL6, BLZF1,
BMS1P1, BPNT1, BRD8, C1orf115, C1RL, C4orf33, C5orf24, CA2, CAPN14, CCDC80, CDC42EP4, CGN, CHKB, CHP2, CLCA4, CLDN8, CMBL, CNOT6, COA8, COBL, CRIP2, CTDSPL, CTNNBIP1, CTSB, CXCL14,
CXXC5, CYP4F12, DBP, DCAF16, DDX23, DEFB1, DEGS1, DENND2A, DIPK2A, DLG5-AS1, DLX1, DLX3, DLX5, EDN2, EEF1A2, EEF2K, EEIG2, EFNA1, EGFL6, EGR1, EHF, ELMO3, EPHX2, EPN3, ERF,
FA2H, FABP4, FBRSL1, FCF1, FGFR2, FGFR3, FHDC1, FLG, FOS, FOXL2NB, FOXQ1, FRAT2, GABRE, GAL3ST4, GINS4, GJA1, GJB6, GM2A, GPC2, GPC3, GPR15LG, GPR162, GRAMD4, GTF2IP1, HDAC8,
HES2, HES6, HMSD, HNRNPA1P33, HNRNPU, HOXA13, HOXB8, HPGD, ID1, ID2, ID3, IGFBP5, INKA1, ISL2, ITCH-IT1, ITPK1-AS1, IVNS1ABP, JAK1, JARID2, KATNAL2, KCNH4, KCNMB4, KCNS3, KLF5, KLHL3,
KRT15, KRT85, LCN2, LGR4, LINC01451, LMO1, LMO4, LMOD3, LOC100128288, LOC100129550, LOC100190986, LOC101929633, LOC148413, LOC286254, LOC729603, LOC729950, LOX, LRATD1, LRP11, LRRC37BP1, LYPD6B, MAFB, MAGT1, MAL, MAP4K1,
MCC, MCCC2, MFSD11, MIR205, MIRLET7D, MLLT11, MN1, MSX2, MT1F, MTFR1L, MTUS2, MVP, MXD4, MXRA5, MYLIP, NDFIP1, NDRG3, NEO1, NID1, NOTCH3, NOXA1, NREP, NSG2, NUP43, NYNRIN,
OVOL2, PCDHB4, PDCD4, PDCD4-AS1, PDLIM4, PGCKA1, PLA2G4F, PLCE1, PLCG1, PLLP, PLSCR4, PPARGC1A, PROM2, PRRC2C, RAB26, RAB29, RAB6B, RAC3, RALB, RALGPS1, RBBP8NL, RBBP9, RGMA, RHOB, RHOV,
RIPK4, RIPPLY3, RNU4-2, RRAGD, RTL10, SAMD11, SCARNA9, SDHAP2, SELENOP, SGPP2, SIPA1L3, SLC1A3, SLC22A23, SLC27A5, SLC2A10, SLC2A5, SLC71A3P, SLCO2A1, SLFN11, SMAD6, SNCAIP, SNORA12, SNORA79, SOSTDC1, SOX2,
SOX21, SOX4, SPACA6, SPDYE2B, SPTSSA, SPTSSB, SRSF5, SSBP3, STON1, TARS3, TBX1, TCF7L2, TCHHL1, TDRD1, TENM4, TENT5B, TESK2, TLDC2, TLN2, TMED10, TMEM37, TMPRSS2, TMT1A, TNFSF10, TRANK1,
TRIM51, TRMT2B, TSPAN7, TSPAN8, TUBB2B, TWIST1, TYMSOS, UCA1, USH1G, USP49, USP54, VANGL2, VAX1, VSNL1, VTRNA2-1, WNK1, WNT3A, WNT4, WNT5A, XIST, ZDHHC8BP, ZFP36L2, ZMIZ1, ZNF385A, ZNF486,
ZNF664

Study: GSE54464
